Organism: Homo sapiens
Source: Enrichr library LINCS L1000 Chem Pert
Set type: genes differentially expressed after treatment with a drug or compound
Resource: https://clue.io/

Up-regulated or higher (65):
ALPG, AQP1, ASB4, ATP6V0E1, CNOT4, COA1, CYSLTR2, DCSTAMP, DTNA, EDA2R, FFAR2, GUCY1B2, GYS1, HIGD2A, HNF4A, HUS1, IDH2, IKBKB, ITGA4, KERA, KIAA0509, KRT5, MDN1, MVB12B, MYO1F,
NAP1L1, NAV2, NPAS2, NPEPL1, NPR2, NRXN2, OASL, ODAD2, OR7E47P, PARD3, PEX1, PKLR, PLXNA1, PPP1R14B, PRR14, PRR14L, PRX, REEP4, RFPL2, RFX1, RGS5, RPA1, RPL18, RREB1, SEC23A,
SLC22A1, SLC38A7, SLC3A2, SLC5A6, SOD2, SOX11, SRC, SSTR3, STAMBP, TAF6, TAPBPL, TGM2, UBQLN2, WNT7A, WSB2

Down-regulated or lower (66):
IGHM, ERBB2, CD4, CD58, GOLGB1, ALDH1A3, ZNF93, ZYX, CDK6, HNRNPL, ARHGAP28, ARRB2, CYP4A11, ZNF443, PUM2, HESX1, ADH5, ASGR2, CADM3, GAPDH, ACTB, BRCA2, BLNK, AHNAK, ISG20L2,
LOC644450, ZSCAN12, BIRC2, ZP2, DPYSL4, CCL18, CREBL2, BIRC3, ZNF839, PSMD2, ZRSR2, GHR, SKIC2, ELAVL4, DAP, CDS2, FLAD1, ANK1, ZNHIT1, POLR1HASP, NGRN, ZZEF1, ATP2B3, BHLHE40, NOTCH1,
ASH1L, EIF5B, DSG2, ATF4, ARHGAP15, LAMB4, NFX1, ZPBP, ZNRF4, C14orf93, ZNF84, ABCF3, BLOC1S1, CDK17, MSH6, RETREG2

Gene list: CPC015 ASC 24H-deguelin(-)-10.0
